Organism: Homo sapiens
Source: CM4AI KOLF21J CRISPRi Gene Perturbation Atlas, Harmonizome

Up-regulated genes (221):
ABCA4 ABCB11 ACRBP ADAM8 ADAMTSL2 ADGRA1 AGR3 AKAP3 AKR7A3 ALDH1A2 APOC3 ARL13A ARL2BP ASCL3 ATP2B3 BMP3 C11orf86 C20orf144 C20orf204 C2orf76 C3orf80 CA5A CALN1 CAPN14 CATIP
CCDC146 CCDC154 CCDC180 CCDC27 CCN5 CD177 CD8A CELSR1 CFAP276 CFP CHAD CHRND CIBAR1 CIDEA CIMAP1B CLEC16A CLEC2A CLEC4C CLEC4D CLEC4G CNOT10 COL6A5 CPLANE2 CRYBA1 CSF1R
CYP2A13 CYP2J2 DCAF4L1 DDX47 DMRT2 DMTN DNAAF6 DNAH10 DOC2B ELOVL3 ELP5 EPHB3 ERLIN2 F11R F5 FAM167B FAM177B FAM178B FAM228A FAM3D FAM47E FBXO39 FEZ1 FGD2 FGF9
FNDC11 FOXC2 FOXO4 GCNT3 GDA GGTA1 GJA9 GOLGA6B GPR101 GPR62 GPRC6A GPX5 GRAMD2A GRAPL GYPB HBA1 HTR6 IFITM5 IFT52 IGFL3 INHA INTS2 IQCF1 IRX1 ISM2
KCNA6 KCNE2 KCTD16 KDM1B KIF11 KLF3 KLHDC8B KLHL33 KLRK1 KMO KRT222 KRTCAP3 LAPTM5 LHFPL7 LHX1 LHX5 LILRA6 LOC124900192 LOC124906892 LRRC24 MAP1LC3C MEIG1 MEIOSIN MEIS1 MKS1
MS4A4E MYL10 MYL9 MYO18B MYO1C MYOM3 NBPF3 NMRAL1 ODAD1 OR14A2 OR51B5 OVOL1 OXT P2RX1 PAGE4 PCDHB1 PCDHB10 PFN4 PGA5 PHGR1 PIAS1 PNPLA1 POLD3 PON1 PPIF
PPOX PRCP PRLH PRMT6 PROX2 PSKH2 PSORS1C1 PTGER1 PTPN22 RAB11FIP1 RFPL3 RGS8 RHEX RHOXF2 RHOXF2B RNF17 RNH1 RTN4 SEZ6L SH3BP2 SIGLEC10 SLC22A7 SLC26A5 SLC26A9 SLC39A1
SLC39A4 SLC39A5 SLC52A1 SLC9A5 SLITRK1 SMIM38 SMKR1 SOX18 SPARC SPATA22 SSTR5 STMP1 SUMO2 TEX26 TEX53 TIMM8A TLE6 TM4SF20 TMEM151A TMEM165 TMEM185B TMEM230 TMEM45B TMPRSS5 TNFRSF18
TOGARAM1 TPBGL TRUB1 TSPAN11 TTC8 USP14 UTS2B UXT VCX3B VN1R1 WDR97 WFDC9 ZAR1 ZFHX3 ZNF217 ZNF467 ZNF641 ZNF648 ZNF7 ZNF705A ZYG11A

Silenced gene: C1orf50
